Gene set: A549 PANOBINOSTAT 10NM 72H
Species: Homo sapiens
Database: Enrichr library Sciplex Drug Perturbation Signatures 2025
Set type: genes differentially expressed after treatment with a drug or compound
Resource: https://jaspar.elixir.no/

Up-regulated or higher (500):
AAK1, ABL2, ABLIM1, ACTR2, ADAMTS6, ADGRG6, ADGRL1, AHI1, AHNAK2, AKAP6, AKR1B1, AKT3, ALCAM, ALPK2, ANK2, ANK3, ANKRD44, ANO6, ANTXR1, ANXA2, ANXA5, AOPEP, AP1S3, APP, ARHGAP12,
ARHGAP18, ARHGAP9, ARHGEF12, ARHGEF3, ARID5B, ARL15, ARL4C, ARPC2, ASAP1, ATP1B1, ATP2B1, ATP7A, ATRX, AUTS2, B4GALT1, BBX, BCAM, BCL2L1, BDNF, BICC1, BICD1, BICDL1, BMERB1, BMPR1B, BTBD10,
CACNB4, CADM1, CADM2, CALR, CAMK1D, CAMKMT, CAPN2, CAVIN1, CBR4, CCDC80, CCNYL1, CD151, CD46, CD59, CDC50A, CDK6, CEMIP, CEMIP2, CEP112, CFAP44, CHD9, CHGB, CHKA, CHN1, CHST11,
CKAP4, CLDN2, CLMN, CLU, CNKSR3, CNTN1, COBLL1, COL4A5, COL4A6, COL5A2, COPB1, CPEB4, CPLX2, CPM, CRACD, CRIM1, CSRP1, CSTPP1, CTSD, CUX1, CYP24A1, CYSTM1, DCBLD1, DCBLD2, DCLK2,
DDHD1, DDX17, DDX52, DEK, DFFA, DISC1, DNAH14, DNAJC1, DNM3, DNMBP, DOCK3, DOCK4, DOCK5, DPYD, DPYSL2, DRAM1, DSG2, DST, DSTN, DSTYK, DUSP16, ECE1, EEF1A1, EFR3B, EGFR,
EGR1, EIF2AK3, ELL2, EPB41L4A, EPHB2, ERC2, EVA1C, EVI5, EXOC6B, F2R, FAM107B, FAM13B, FARS2, FBN2, FBXL7, FBXW7, FGD6, FILIP1, FN1, FNDC3B, FOCAD, FOSB, FOSL1, FOXO1, FRAS1,
FRK, FRMD5, FSTL4, FUBP3, GABRB3, GALM, GALNT1, GALNT10, GAREM1, GDA, GLI2, GLS2, GLTP, GPC1, GPC6, GPCPD1, GPHN, GPX2, GRAMD1A, GSR, H3-3B, HEATR5A, HECTD4, HIBADH, HIP1,
HIPK2, HLA-E, HPGD, IER3, IGF1R, IGF2BP1, IGFBP4, IGFBP5, IGFBP7, INPP4B, IQCB1, IQCJ-SCHIP1, ITGA3, ITGAV, ITGB1, ITGB4, ITM2B, ITPR2, ITPRID2, JARID2, JAZF1, JUN, KANK1, KCNH8, KCNT2,
KDELR1, KDM2A, KDM5A, KDM5B, KIAA0319, KIAA0319L, KIF23, KIF3C, KIFC3, KLHL5, LAMB1, LHFPL2, LIMA1, LIMCH1, LIN28B, LINGO2, LIPH, LMNA, LOC102724023, LPP, LRBA, LRRFIP1, LSR, LTBP1, LYST,
MACF1, MACROD2, MAGI3, MAML2, MAML3, MAP1B, MAP3K14, MAP4K4, MBOAT7, MDM2, MED29, MEGF8, METAP2, MFHAS1, MICAL2, MICU1, MKLN1, MLEC, MON2, MORC4, MPRIP, MRPL19, MSN, MTCL1, MTMR12,
MYH9, MYO1E, MYO5A, MYOF, NAMPT, NAV2, NAV3, NBEA, NCKAP5, NCOA7, NEBL, NEDD4, NEDD9, NFIA, NHS, NME7, NR1D2, NR2C1, NR4A1, NR4A3, NR6A1, NRG1, NRP2, NT5C2, NT5C3A,
NTN4, NTRK3, NUAK1, NUAK2, OGA, OLFM2, ORAI2, OSBPL10, P4HA3, PAIP2, PALLD, PAPPA, PARD3, PARD3B, PATJ, PAWR, PBX1, PCDH9, PCNX2, PCNX4, PCSK1N, PCSK5, PDE3A, PDE4B, PDE4D,
PDE7A, PDE7B, PDGFD, PDIA3, PGM2L1, PHLDB2, PIAS1, PILRA, PIP5K1A, PKP4, PLA2G4A, PLA2R1, PLCB1, PLCB4, PLD5, PLEKHA7, PLEKHH2, PLOD2, PLPP1, PMEPA1, POFUT3, POLR1D, PON2, PON3, PPFIBP1,
PPM1H, PPME1, PPP1R12A, PPP3CA, PRAG1, PRICKLE2, PRKCA, PRKD1, PRKD3, PRPF40B, PRSS23, PSD3, PTBP3, PTEN, PTGS2, PTPN14, PTPRF, PTPRM, RAB11FIP1, RAB3B, RABGAP1L, RACK1, RAI14, RALGAPA2, RANBP17,
RARRES1, RBM20, RBM26, RBMS2, RDX, REEP3, RERE, RFX3, RHOBTB1, RHOBTB3, RIMS2, RNASE12, RNF115, RNF145, RNF157, RNF170, RNF213, RNF217, RNF24, RNF34, RNF43, RNGTT, ROBO1, ROCK2, RORA,
RPL13A, RPL15, RPL18, RPS11, RPS16, RPS18, RPS27A, RPS3, RPS6, RSRC1, RTN4, SAMD12, SAMD4A, SCARB2, SCD5, SCN9A, SDK2, SELENOI, SEMA3C, SEPTIN10, SERPINB1, SERPINE1, SERPINE2, SERTAD2, SFMBT2,
SFTPA2, SGMS1, SH3KBP1, SH3PXD2B, SIDT1, SINHCAF, SIPA1L1, SKIL, SLC12A2, SLC23A1, SLC27A2, SLC2A13, SLC2A3, SLC33A1, SLC35F3, SLC38A1, SLC38A9, SLC44A5, SLC4A7, SLC7A11, SLIT3, SLMAP, SMIM14, SMIM29, SMURF1,
SMURF2, SMYD3, SNAP25, SNTB2, SNX29, SOX4, SPATS2, SPECC1, SSH2, ST6GALNAC3, STAT3, STEAP2, STK4, STXBP5, SULF2, SYNE2, SYT1, SYTL2, TANC2, TAX1BP1, TBC1D8, TEAD1, TECPR2, TESC, TGFB1,
TGFB2, TGFBI, TGFBR3, TGOLN2, TIPARP, TJP1, TMBIM6, TMCC1, TMEM156, TMEM65, TNFRSF10B, TNFSF15, TNS3, TNS4, TOM1L2, TP63, TPD52L1, TPM1, TPM4, TRAM1, TRIM2, TSPAN14, TTC3, TUBB, UACA,
UBASH3B, UGGT2, UNC13A, USP49, UTRN, UTY, VASP, VCAN, VCL, VEZT, VMP1, VPS13C, WDR59, WWTR1, XPR1, YIPF5, ZBTB38, ZFP36L1, ZMAT4, ZMYND8, ZNF217, ZNF518A, ZNF638, ZSWIM5, ZSWIM6

Down-regulated or lower (500):
NEB, DPM1, SHTN1, MYO1B, NCOA3, S100A11, EIF3K, RAD51B, N4BP2L2, HNRNPA2B1, INO80, ETNK1, KAT6B, MYO18A, HDAC7, DAPK1, CLIP1, ZNF280D, CUL4A, RARB, PFKP, LARP1B, EXOC4, SQSTM1, WAC,
LOC112694756, POLR2L, ANXA4, MPZL1, JMJD1C, SMC4, MAP3K20, PRR11, PSMA7, GALK2, DNM1, TKT, CIP2A, HECW1, KRIT1, ZFP64, HNRNPC, GAPDH, CMSS1, ERC1, KMT2E, SND1, SLC22A3, CTBP2, POC1B,
AKAP12, WDR35, LDHA, TUBGCP5, ACLY, IPO7, PLCH1, MKI67, PRPF8, MGA, PARP4, RSF1, ICE2, ARHGEF28, TBC1D15, SRC, TM9SF3, QSER1, AKR1C1, TM4SF20, BRI3BP, LMAN2, CERS6, ZFHX3, ACBD3,
MCM4, MTHFD1L, LPGAT1, XRCC5, TP53, FADS2, SBNO1, USP34, CCDC57, SUMF1, SMG1, NLGN4Y, UBE2E2, P4HB, DSPP, SIRT2, FCGBP, GEN1, EIF4G1, KIF5B, STAG2, ATG7, ENOX2, MCU, RAD18,
BRIP1, SPAG9, CALD1, ATP5MC2, FBXL17, CACNA1D, EXO1, KIF13B, PITPNA, ARSD, ANAPC1, UBXN4, SCD, NFE2L2, CCSER2, GCN1, FOXK1, SRSF4, DLG5, LIMS1, MYO15B, VDAC1, STIP1, RAB10, MSI2,
ASAP2, EPS15, LRPPRC, ATP5F1C, GPRC5A, SKIC3, ATP1B3, GPD2, ETFA, LLGL2, NEIL3, IGFBP3, MPHOSPH9, EFNA5, WWOX, ATP2A2, PUS7, IMMP2L, ECPAS, PACSIN2, XPO1, NIPSNAP2, THOC2, MUC5AC, FBXW4,
EDN1, ENOSF1, SRRM2, TMEM164, CAPNS1, PKM, NSMCE2, MRPS34, EEF2K, POLR1A, PTGR1, SENP6, CLTA, NPRL3, PUM1, DHRS3, PUM2, ANKMY1, PTP4A1, RBFOX3, KANSL1, ASH1L, ZRANB3, HSD17B11, AGAP1,
ADAM17, GOLGA4, RNF19A, NIPBL, SHLD2, CHD1, SLC1A5, GPRIN3, R3HDM1, MSRA, GNB1, ANKRD17, ZNF652, TBC1D22A, KPNB1, PSMD11, SREBF1, DENND5B, DENND1A, TM4SF4, MLLT10, SYNGR2, SPIDR, KDM3B, KRT81,
FGB, RUFY2, HMOX1, ASPM, UNC13B, SIK3, GCLC, TUT4, MLPH, TMEM87A, KTN1, ACSL3, YARS1, NARS2, TBC1D14, DNMT1, DDX56, SNRPA, NUFIP2, PDS5A, ALDH2, KYNU, MUSK, TRPM7, TNFRSF1A,
RANBP2, RALGAPA1, SMG6, STRN3, TMPO, GULP1, LIMD1, WDFY3, NSD1, PDLIM5, CUL3, HSP90AA1, KLHL22, PRDX1, SNRPB, RPLP1, DNAJC7, MGST1, TALDO1, STYXL1, IGBP1, CCDC91, SETD5, TOP2A, LARS2,
B4GALT5, MUC5B, MTUS1, TRAPPC9, LRRFIP2, ARMH3, SHANK2, EEF1D, CENPF, KDELR2, ZNF618, TPD52, SERINC5, TXNRD1, MAP4, SRGAP1, NOP58, UTP6, VSIG10, UBB, LUC7L, FBXO17, PCSK6, ETF1, QRICH1,
SH3PXD2A, SESTD1, PLEC, BCAS1, DGKG, LGR4, ANP32B, VPS51, HSPA9, SOS1, FAF2, DNM2, IRS2, FTH1, ALDH3B1, SCAF8, AKR1C3, SPPL2A, OSBP2, SLC3A2, DDX10, UGDH, NQO1, NCOA2, ELMO1,
POLR2A, MLKL, SUPT16H, APPBP2, LARGE1, SH2D4A, GCLM, HDLBP, CSGALNACT1, UBE3C, ANKRD13C, IARS1, FANCA, BSG, DEAF1, RNF216, DGKD, TFPI, ACTG1, SLC39A11, SPATS2L, TPI1, ECT2, ERN1, SLC35D2,
POLK, ATXN3, KMT5B, CAPZA1, TUBA1B, TACC2, BLTP2, CNTNAP3B, MLLT3, ASPH, RPS6KB1, AVL9, SLC41A2, SH3D19, UBTF, MYO10, PDE10A, UBL4A, MCPH1, NR2C2, CENPP, CACNA2D1, CDC123, DAPK2, LONP2,
DGUOK, LRIF1, SMIM44, OPA3, ENO1, KRT7, ZNF207, SNRNP200, CERT1, SUCLG2, MYO19, DIS3L, WDR73, TBK1, EEIG1, NSMCE4A, ZCCHC7, PCLO, FLNB, FTL, NUMB, PTPRA, KRT8, TJP3, USP36,
FA2H, RSL1D1, PTGES3, PHF14, RPS6KA3, ASXL1, PPP6R3, GGNBP2, YWHAE, SLC7A5, RPS7, GNPDA1, ERBB3, PRPF3, SMAD3, NME1, CD109, SYBU, PLP2, PTP4A2, USP32, PECR, EIF4G3, RHPN2, TMEM131,
BPTF, PHGDH, ALDH1A1, TNRC6A, SEC11A, LGALS12, ABCC1, FOXK2, ELF3, ACACA, SETBP1, VCP, SNRNP70, NCOR1, ST6GAL2, TRIM37, CKAP5, PDE8A, PDXDC1, FNDC3A, PAN3, ATAD2, EXT1, R3HDM2, TOP1,
FGL1, KIF21A, CACNB2, CYRIB, HECTD1, MARF1, BASP1, EPB41L1, CELF1, ATE1, LRMDA, QTMAN, INTS7, GDI2, OPHN1, GPR39, ELF2, REPS1, STK32B, ALDH3A1, CUL1, SPTBN1, INTS2, ANP32A, MORF4L1,
TRIM28, TM4SF1, XRN2, NUP160, PRRC2C, NRF1, KRT18, AGR2, ORC3, PRKDC, TMOD3, GLG1, PA2G4, MYADM, DRC8, OSGIN2, SLTM, SCMH1, ZFR, BIRC6, GLIS3, CA12, RBL1, IGSF11, PAPSS2,
TBC1D5, IMMT, TMED10, PHACTR4, RNF38, AKR1C2, ABCC2, DCDC1, SETDB1, RAD9A, MBTD1, METTL16, SAE1, AKR1B10, SIPA1L3, HEATR1, ST3GAL2, CSE1L, RREB1, DNAJC5, BAIAP2L1, TTC17, PPP4R3B, NRIP1, CNTNAP3
